trimethadione-4086
Homo sapiens, Harmonizome dataset CMAP Signatures of Differentially Expressed Genes for Small Molecules

Set type: small molecule perturbation
Association: gene-small molecule associations by differential expression of gene following small molecule perturbation
Measurement: gene expression by microarray

Increased expression (99):
- ABCG4 (ATP binding cassette subfamily G member 4)
- ACTN2 (actinin alpha 2)
- AGT (angiotensinogen)
- AIF1 (allograft inflammatory factor 1)
- ALDOB (aldolase, fructose-bisphosphate B)
- ANKH (ANKH inorganic pyrophosphate transport regulator)
- APBA1 (amyloid beta precursor protein binding family A member 1)
- APOA4 (apolipoprotein A4)
- APOE (apolipoprotein E)
- ARHGAP26 (Rho GTPase activating protein 26)
- ARHGEF17 (Rho guanine nucleotide exchange factor 17)
- ASPSCR1 (ASPSCR1 tether for SLC2A4, UBX domain containing)
- BICDL1 (BICD family like cargo adaptor 1)
- CACNA1S (calcium voltage-gated channel subunit alpha1 S)
- CAMK2B (calcium/calmodulin dependent protein kinase II beta)
- CEP152 (centrosomal protein 152)
- CHI3L1 (chitinase 3 like 1)
- CILP (cartilage intermediate layer protein)
- COL3A1 (collagen type III alpha 1 chain)
- COMT (catechol-O-methyltransferase)
- CTSS (cathepsin S)
- CYP3A43 (cytochrome P450 family 3 subfamily A member 43)
- DRICH1 (aspartate rich 1)
- DSG3 (desmoglein 3)
- DTNA (dystrobrevin alpha)
- EML2 (EMAP like 2)
- FAM174B (family with sequence similarity 174 member B)
- FBXO40 (F-box protein 40)
- FEZ1 (fasciculation and elongation protein zeta 1)
- FOXF1 (forkhead box F1)
- G3BP1 (G3BP stress granule assembly factor 1)
- GDPD3 (glycerophosphodiester phosphodiesterase domain containing 3)
- GPR17 (G protein-coupled receptor 17)
- GUCA1B (guanylate cyclase activator 1B)
- HAL (histidine ammonia-lyase)
- HBS1L (HBS1 like translational GTPase)
- HOXD13 (homeobox D13)
- IGFBP7 (insulin like growth factor binding protein 7)
- KCNK10 (potassium two pore domain channel subfamily K member 10)
- KLK10 (kallikrein related peptidase 10)
- KLK7 (kallikrein related peptidase 7)
- LDB3 (LIM domain binding 3)
- LILRB3 (leukocyte immunoglobulin like receptor B3)
- MAN1C1 (mannosidase alpha class 1C member 1)
- MAPK11 (mitogen-activated protein kinase 11)
- MEFV (MEFV innate immunity regulator, pyrin)
- MICAL2 (microtubule associated monooxygenase, calponin and LIM domain containing 2)
- MLLT3 (MLLT3 super elongation complex subunit)
- MYL10 (myosin light chain 10)
- MYL11 (myosin light chain 11)
- MYO1B (myosin IB)
- NF1 (neurofibromin 1)
- NR6A1 (nuclear receptor subfamily 6 group A member 1)
- OR3A3 (olfactory receptor family 3 subfamily A member 3)
- P2RY4 (pyrimidinergic receptor P2Y4)
- PALM (paralemmin)
- PAOX (polyamine oxidase)
- PBX1 (PBX homeobox 1)
- PCYT1A (phosphate cytidylyltransferase 1A, choline)
- PDE4B (phosphodiesterase 4B)
- PGAP3 (post-GPI attachment to proteins phospholipase 3)
- PHF3 (PHD finger protein 3)
- PLA2G5 (phospholipase A2 group V)
- PLCD1 (phospholipase C delta 1)
- PLPP2 (phospholipid phosphatase 2)
- PMS2P4 (PMS1 homolog 2, mismatch repair system component pseudogene 4)
- POM121L2 (POM121 transmembrane nucleoporin like 2)
- PPARA (peroxisome proliferator activated receptor alpha)
- PPARD (peroxisome proliferator activated receptor delta)
- PTPRN2 (protein tyrosine phosphatase receptor type N2)
- PYY (peptide YY)
- RASAL2 (RAS protein activator like 2)
- RB1 (RB transcriptional corepressor 1)
- RDH16 (retinol dehydrogenase 16)
- RIMS3 (regulating synaptic membrane exocytosis 3)
- RMND5A (required for meiotic nuclear division 5 homolog A)
- RNF43 (ring finger protein 43)
- RPL13 (ribosomal protein L13)
- RRP12 (ribosomal RNA processing 12 homolog)
- SCAPER (S-phase cyclin A associated protein in the ER)
- SERHL2 (serine hydrolase like 2)
- SERPINA1 (serpin family A member 1)
- SH3TC1 (SH3 domain and tetratricopeptide repeats 1)
- SLC2A1 (solute carrier family 2 member 1)
- SLC35C1 (solute carrier family 35 member C1)
- SOCS3 (suppressor of cytokine signaling 3)
- SRSF7 (serine and arginine rich splicing factor 7)
- SUGP1 (SURP and G-patch domain containing 1)
- SYT12 (synaptotagmin 12)
- TEX13A (testis expressed 13A)
- TEX15 (testis expressed 15, meiosis and synapsis associated)
- TFCP2L1 (transcription factor CP2 like 1)
- TFEB (transcription factor EB)
- TMPRSS3 (transmembrane serine protease 3)
- TNFSF9 (TNF superfamily member 9)
- TRA (T cell receptor alpha locus)
- TRPM1 (transient receptor potential cation channel subfamily M member 1)
- UST (uronyl 2-sulfotransferase)
- VWA5A (von Willebrand factor A domain containing 5A)

Decreased expression (98):
ABCC6, ABTB2, ACE, ACYP2, ADAMTS20, ALG12, ANP32A-IT1, ANXA2P3, ARHGEF26, ARR3, ATAT1, ATG16L1, BAGE, BTF3P12, CAPN15, CASP5, CCZ1B, CD82, CGA, CGREF1, CHRNA10, CNKSR1, CNTFR, DAGLA, DDN,
DENND2D, DNAJC17, DNM3, DRC4, DRC8, DSPP, EGLN3, ERN2, EXO5, FGF23, FGL1, GNA14, GPATCH2L, GPC3, GRTP1, H3C7, HSPB6, IFNA17, IFT54, IPO8, KDM8, KLF1, LIME1, LMO7, LOXL3,
LY86, MAL, MGP, MTA2, MTCP1, MTSS2, MYO1F, NEUROD4, NOL10, NOL12, NOL4, NPIPB15, NPVF, OR2F1, OSBP2, OSMR, PAX9, PLA2G1B, PLBD1, PLD3, PODXL2, PPP1R3C, PRR15L, QPCTL, QSER1,
RAB40A, REM1, RFPL1S, SAMD9, SCUBE3, SEC14L2, SIGLEC15, SLC4A3, SLC9A2, SNTA1, TAF4B, TASL, TFDP3, THRB, TINAGL1, TMEM212, TUBA4B, USP20, VNN1, ZCWPW1, ZMAT5, ZNF37BP, ZNF862
